BRD-K84881516_Thiophene-2-carboxylic acid benzothiazol-2-ylamide MLS-0446110.0001_VCAP_24.0_h_10.0_um
Homo sapiens, Harmonizome dataset LINCS L1000 CMAP Signatures of Differentially Expressed Genes for Small Molecules

Set type: small molecule perturbation
Association: gene-small molecule associations by differential expression of gene following small molecule perturbation
Measurement: gene expression by L1000 assay

Increased expression (42):
- 1060P11.3
- ADM (adrenomedullin)
- AKR1C1 (aldo-keto reductase family 1 member C1)
- AKR1C2 (aldo-keto reductase family 1 member C2)
- ANXA1 (annexin A1)
- ASNS (asparagine synthetase (glutamine-hydrolyzing))
- C1QA (complement C1q A chain)
- C1QB (complement C1q B chain)
- CD55 (CD55 molecule (Cromer blood group))
- CDH1 (cadherin 1)
- CDKN1A (cyclin dependent kinase inhibitor 1A)
- CLIC4 (CLIC family member 4)
- DDIT4 (DNA damage inducible transcript 4)
- DNAJB2 (DnaJ heat shock protein family (Hsp40) member B2)
- ERBB2 (erb-b2 receptor tyrosine kinase 2)
- GCH1 (GTP cyclohydrolase 1)
- HMOX1 (heme oxygenase 1)
- IGFBP3 (insulin like growth factor binding protein 3)
- INSIG1 (insulin induced gene 1)
- KMO (kynurenine 3-monooxygenase)
- MAFB (MAF bZIP transcription factor B)
- MAFF (MAF bZIP transcription factor F)
- MET (MET proto-oncogene, receptor tyrosine kinase)
- MICALL1 (MICAL like 1)
- MS4A4A (membrane spanning 4-domains A4A)
- NRIP1 (nuclear receptor interacting protein 1)
- PDGFC (platelet derived growth factor C)
- RNF6 (ring finger protein 6)
- SCD (stearoyl-CoA desaturase)
- SEL1L3 (SEL1L family member 3)
- SGK1 (serum/glucocorticoid regulated kinase 1)
- SLC16A1 (solute carrier family 16 member 1)
- SLC7A1 (solute carrier family 7 member 1)
- SLC7A11 (solute carrier family 7 member 11)
- SMPDL3A (sphingomyelin phosphodiesterase acid like 3A)
- STXBP1 (syntaxin binding protein 1)
- TAGLN (transgelin)
- TFAP2A (transcription factor AP-2 alpha)
- TIPARP (TCDD inducible poly(ADP-ribose) polymerase)
- TLE1 (TLE family member 1, transcriptional corepressor)
- TXNRD1 (thioredoxin reductase 1)
- UBE3C (ubiquitin protein ligase E3C)

Decreased expression (4):
ZW10, CHI3L1, SCUBE2, IFITM1
